Gene list: Homoharringtonine_MIA PaCa-2
Species: Homo sapiens
Database: Harmonizome dataset Tahoe Therapeutics Tahoe 100M Perturbation Atlas
Description: Homoharringtonine perturbation in MIA PaCa-2 cell line (Tahoe Therapeutics)
Set type: drug perturbation
Association: gene-drug perturbation associations by differential expression of gene following drug perturbation
Measurement: gene expression by RNA-seq

Increased expression (100):
- BIRC3 (baculoviral IAP repeat containing 3)
- HDAC9 (histone deacetylase 9)
- DST (dystonin)
- TXNRD1 (thioredoxin reductase 1)
- KLF6 (KLF transcription factor 6)
- ERRFI1 (ERBB receptor feedback inhibitor 1)
- SQSTM1 (sequestosome 1)
- MT2A (metallothionein 2A)
- HOMER1 (homer scaffold protein 1)
- JUN (Jun proto-oncogene, AP-1 transcription factor subunit)
- HIVEP2 (HIVEP zinc finger 2)
- PARP14 (poly(ADP-ribose) polymerase family member 14)
- IFIT3 (interferon induced protein with tetratricopeptide repeats 3)
- SAMD4A (sterile alpha motif domain containing 4A)
- NFKBIA (NFKB inhibitor alpha)
- IGF2BP2 (insulin like growth factor 2 mRNA binding protein 2)
- ENO1 (enolase 1)
- CXCL8 (C-X-C motif chemokine ligand 8)
- EGFR (epidermal growth factor receptor)
- RIGI (RNA sensor RIG-I)
- TNFAIP2 (TNF alpha induced protein 2)
- FOSL1 (FOS like 1, AP-1 transcription factor subunit)
- CRIM1 (cysteine rich transmembrane BMP regulator 1)
- MT1E (metallothionein 1E)
- PLK2 (polo like kinase 2)
- IFIH1 (interferon induced with helicase C domain 1)
- BRD2 (bromodomain containing 2)
- HIVEP1 (HIVEP zinc finger 1)
- DDX60L (DExD/H-box 60 like)
- STAT1 (signal transducer and activator of transcription 1)
- ASAP1 (ArfGAP with SH3 domain, ankyrin repeat and PH domain 1)
- ADM (adrenomedullin)
- RSAD2 (radical S-adenosyl methionine domain containing 2)
- ETS1 (ETS proto-oncogene 1, transcription factor)
- PHLDA1 (pleckstrin homology like domain family A member 1)
- BAZ1A (bromodomain adjacent to zinc finger domain 1A)
- TEAD1 (TEA domain transcription factor 1)
- ASAP2 (ArfGAP with SH3 domain, ankyrin repeat and PH domain 2)
- KTN1 (kinectin 1)
- TRAF1 (TNF receptor associated factor 1)
- KRT18 (keratin 18)
- TASOR2 (transcription activation suppressor family member 2)
- ZNF217 (zinc finger protein 217)
- CAMTA1 (calmodulin binding transcription activator 1)
- SOX9 (SRY-box transcription factor 9)
- MYC (MYC proto-oncogene, bHLH transcription factor)
- MCTP1 (multiple C2 and transmembrane domain containing 1)
- ISG15 (ISG15 ubiquitin like modifier)
- GLS2 (glutaminase 2)
- PRRC2C (proline rich coiled-coil 2C)
- DTX3L (deltex E3 ubiquitin ligase 3L)
- TSC22D2 (TSC22 domain family member 2)
- LYST (lysosomal trafficking regulator)
- NOCT (nocturnin)
- DNAJC5 (DnaJ heat shock protein family (Hsp40) member C5)
- TXNIP (thioredoxin interacting protein)
- ZSWIM6 (zinc finger SWIM-type containing 6)
- CITED2 (Cbp/p300 interacting transactivator with ED-rich tail 2)
- ACAP2 (ArfGAP with coiled-coil, ankyrin repeat and PH domains 2)
- NUFIP2 (nuclear FMR1 interacting protein 2)
- GPC5 (glypican 5)
- ASCC3 (activating signal cointegrator 1 complex subunit 3)
- EIF4G1 (eukaryotic translation initiation factor 4 gamma 1)
- TRIM56 (tripartite motif containing 56)
- RPS6 (ribosomal protein S6)
- AHNAK (AHNAK nucleoprotein)
- CREB5 (cAMP responsive element binding protein 5)
- CDV3 (CDV3 homolog)
- UAP1 (UDP-N-acetylglucosamine pyrophosphorylase 1)
- SP100 (SP100 nuclear body protein)
- NFAT5 (nuclear factor of activated T cells 5)
- RPL37A (ribosomal protein L37a)
- ARHGAP29 (Rho GTPase activating protein 29)
- FAT1 (FAT atypical cadherin 1)
- DFFA (DNA fragmentation factor subunit alpha)
- EXT1 (exostosin glycosyltransferase 1)
- SMURF2 (SMAD specific E3 ubiquitin protein ligase 2)
- ATF4 (activating transcription factor 4)
- PRPF40A (pre-mRNA processing factor 40A)
- HNRNPU (heterogeneous nuclear ribonucleoprotein U)
- TFRC (transferrin receptor)
- HILPDA (hypoxia inducible lipid droplet associated)
- DENND4A (DENN domain containing 4A)
- SPAG9 (sperm associated antigen 9)
- TGM2 (transglutaminase 2)
- RAB7A (RAB7A, member RAS oncogene family)
- DEPP1 (DEPP autophagy regulator 1)
- HERC4 (HECT and RLD domain containing E3 ubiquitin protein ligase 4)
- ABTB2 (ankyrin repeat and BTB domain containing 2)
- SFPQ (splicing factor proline and glutamine rich)
- RAPH1 (Ras association (RalGDS/AF-6) and pleckstrin homology domains 1)
- CXCL5 (C-X-C motif chemokine ligand 5)
- DNTTIP2 (deoxynucleotidyltransferase terminal interacting protein 2)
- LDHA (lactate dehydrogenase A)
- P4HA1 (prolyl 4-hydroxylase subunit alpha 1)
- MGAT5 (alpha-1,6-mannosylglycoprotein 6-beta-N-acetylglucosaminyltransferase)
- SOD2 (superoxide dismutase 2)
- MYBL1 (MYB proto-oncogene like 1)
- SPTAN1 (spectrin alpha, non-erythrocytic 1)
- MYCBP2 (MYC binding protein 2)

Decreased expression (100):
- PSD3 (pleckstrin and Sec7 domain containing 3)
- HSP90B1 (heat shock protein 90 beta family member 1)
- GPRC5A (G protein-coupled receptor class C group 5 member A)
- HSPA5 (heat shock protein family A (Hsp70) member 5)
- TP63 (tumor protein p63)
- SEMA3A (semaphorin 3A)
- IMMP2L (inner mitochondrial membrane peptidase subunit 2)
- DLG1 (discs large MAGUK scaffold protein 1)
- CD44 (CD44 molecule (IN blood group))
- RASSF8 (Ras association domain family member 8)
- HSP90AA1 (heat shock protein 90 alpha family class A member 1)
- TM4SF1 (transmembrane 4 L six family member 1)
- PTMA (prothymosin alpha)
- SRGAP1 (SLIT-ROBO Rho GTPase activating protein 1)
- EHBP1 (EH domain binding protein 1)
- ZMYND8 (zinc finger MYND-type containing 8)
- IL1RAPL1 (interleukin 1 receptor accessory protein like 1)
- SCD (stearoyl-CoA desaturase)
- TSC22D1 (TSC22 domain family member 1)
- EXOC4 (exocyst complex component 4)
- RERE (arginine-glutamic acid dipeptide repeats)
- SLC38A2 (solute carrier family 38 member 2)
- RAD51B (RAD51 paralog B)
- ARHGAP5 (Rho GTPase activating protein 5)
- HIVEP3 (HIVEP zinc finger 3)
- SMYD3 (SET and MYND domain containing 3)
- GAPDH (glyceraldehyde-3-phosphate dehydrogenase)
- SLC4A7 (solute carrier family 4 member 7)
- TMSB10 (thymosin beta 10)
- RAI1 (retinoic acid induced 1)
- PTK2 (protein tyrosine kinase 2)
- FMNL2 (formin like 2)
- GADD45A (growth arrest and DNA damage inducible alpha)
- PTPN12 (protein tyrosine phosphatase non-receptor type 12)
- TNS3 (tensin 3)
- BABAM2 (BRISC and BRCA1 A complex member 2)
- TMSB4X (thymosin beta 4 X-linked)
- TOP1 (DNA topoisomerase I)
- VIM (vimentin)
- SBF2 (SET binding factor 2)
- ANKRD11 (ankyrin repeat domain 11)
- DNER (delta/notch like EGF repeat containing)
- LOXL2 (lysyl oxidase like 2)
- AGAP1 (ArfGAP with GTPase domain, ankyrin repeat and PH domain 1)
- ACTG1 (actin gamma 1)
- CMIP (c-Maf inducing protein)
- TAS2R14 (taste 2 receptor member 14)
- SMURF1 (SMAD specific E3 ubiquitin protein ligase 1)
- CAPRIN2 (caprin family member 2)
- SPIDR (scaffold protein involved in DNA repair)
- AP3B1 (adaptor related protein complex 3 subunit beta 1)
- FBXO11 (F-box protein 11)
- CENPF (centromere protein F)
- BMERB1 (bMERB domain containing 1)
- ANKRD12 (ankyrin repeat domain 12)
- CANX (calnexin)
- THSD4 (thrombospondin type 1 domain containing 4)
- APP (amyloid beta precursor protein)
- CEP170 (centrosomal protein 170)
- WWTR1 (WW domain containing transcription regulator 1)
- RUNX1 (RUNX family transcription factor 1)
- SRPK2 (SRSF protein kinase 2)
- UBE2E3 (ubiquitin conjugating enzyme E2 E3)
- GPAT3 (glycerol-3-phosphate acyltransferase 3)
- VCL (vinculin)
- TMEM41B (transmembrane protein 41B)
- BIRC6 (baculoviral IAP repeat containing 6)
- WARS1 (tryptophanyl-tRNA synthetase 1)
- PNISR (PNN interacting serine and arginine rich protein)
- LPP (LIM domain containing preferred translocation partner in lipoma)
- KHDRBS1 (KH RNA binding domain containing, signal transduction associated 1)
- USP34 (ubiquitin specific peptidase 34)
- MBNL2 (muscleblind like splicing regulator 2)
- PABPC1 (poly(A) binding protein cytoplasmic 1)
- TOP2A (DNA topoisomerase II alpha)
- GARS1 (glycyl-tRNA synthetase 1)
- HPCAL1 (hippocalcin like 1)
- BCAR3 (BCAR3 adaptor protein, NSP family member)
- GNGT1 (G protein subunit gamma transducin 1)
- BCKDHB (branched chain keto acid dehydrogenase E1 subunit beta)
- TBL1XR1 (TBL1X/Y related 1)
- TTC28 (tetratricopeptide repeat domain 28)
- ADAM10 (ADAM metallopeptidase domain 10)
- IGF1R (insulin like growth factor 1 receptor)
- RTTN (rotatin)
- DOCK11 (dedicator of cytokinesis 11)
- RAB27B (RAB27B, member RAS oncogene family)
- RSRC1 (arginine and serine rich coiled-coil 1)
- ERO1A (endoplasmic reticulum oxidoreductase 1 alpha)
- EFNA5 (ephrin A5)
- TRIP12 (thyroid hormone receptor interactor 12)
- SMC4 (structural maintenance of chromosomes 4)
- SDCCAG8 (SHH signaling and ciliogenesis regulator SDCCAG8)
- RTN4 (reticulon 4)
- ADAM17 (ADAM metallopeptidase domain 17)
- ITGB1 (integrin subunit beta 1)
- GCNT2 (glucosaminyl (N-acetyl) transferase 2 (I blood group))
- COG5 (component of oligomeric golgi complex 5)
- KMT2E (lysine methyltransferase 2E (inactive))
- MBD5 (methyl-CpG binding domain protein 5)
